Organism: Homo sapiens
Source: Harmonizome dataset LINCS L1000 CMAP Signatures of Differentially Expressed Genes for Small Molecules
Set type: small molecule perturbation
Association: gene-small molecule associations by differential expression of gene following small molecule perturbation
Measurement: gene expression by L1000 assay

Increased expression (58):
APOD, TUBB2A, MYBL1, SWAP70, IER5, COL11A1, GLA, CYP4B1, MOK, SGK1, RFC5, BIRC3, HLA-A, SPARC, DDX17, PLAU, ATF3, SDC4, HLA-C, DUSP14, HLA-B, HSPB8, LMO4, VGLL4, PALLD,
NIBAN1, E2F2, UBR7, CDK2AP1, FHL1, TRIP6, SPINK1, EPAS1, CRISPLD2, MXRA7, HEY1, XIST, PEA15, PCDH17, TIMP1, EFHD1, RNASE1, GSTP1, PMP22, GLUL, STC2, CBR3, SMAD3, PPP1R3C, APOBEC3B,
FGFR2, MYBPC1, NDRG2, PXN, GALC, 1060P11.3, EGFR, SOCS2

Decreased expression (92):
ABCC4, ABCG2, ACOX2, AK4, ATP5MG, AUH, B3GNT1, BDH1, CA12, CANX, CCNG1, CD24, CDH1, CDH2, CDH3, CFI, CTSZ, DARS1, DDC, DDX3Y, DHCR24, DHCR7, DLK1, DNAJC10, EBP,
ELP1, ESR1, F12, FADS2, GNAS, GRB14, HMGCS1, HSPD1, HYOU1, IARS1, IARS2, IFITM2, IFRD2, IGF1, IGF1R, IGFBP3, IMPA2, ITGA6, KIF20A, LCN2, LEF1, LSS, ME1, MSMO1, MYC,
NEFH, NHP2, NLGN4X, NME1, NPDC1, NPM1, NSG1, PCCA, PCCB, PDGFC, PDIA6, PEG3, PLA2G2A, PPA2, PRR7, QPRT, RAB4A, RBP1, RBP4, RDH11, REXO2, SCARB1, SCD, SEC61B, SELENOP,
SERPINE2, SLC16A1, SLC39A8, SLC47A1, SPINT2, SQLE, SSR4, ST6GAL1, ST7, STK26, TBC1D9, TIMM9, TOR1A, TPD52L1, UGT2B17, VLDLR, WNT5A

Gene set: BRD-K53932786_2-Dichloromethyl-4-ethylsulfanyl-6-phenyl-[1,3,5]triazine MLS-0208612.0001_VCAP_24.0_h_10.0_um
